Set: Uracil-Mustard
Species: Homo sapiens
Database: Enrichr library LINCS L1000 Chem Pert Consensus Sigs
Set type: genes differentially expressed after treatment with a drug or compound
Resource: https://maayanlab.cloud/sigcom-lincs/#/Download

Up-regulated or higher (246):
ABAT, ACSF2, ACTA2, ADAM10, ADAM19, AHNAK2, ALAD, ALDH1A1, ALDH1A3, ALDH2, ALDH7A1, AMDHD2, AMIGO2, ANXA3, AP1G2, APOL2, AREG, ASL, ATP10B, BAZ2B, BIK, BLNK, BTG2, CAPG, CAPN1,
CASP7, CASP8, CCNG2, CD200, CD70, CD9, CDH1, CDKN1A, CEACAM1, CEACAM5, CEACAM6, CEACAM7, CEMIP2, CES2, CFB, CFLAR, CKB, CLCA4, CLIC3, CNPPD1, COCH, COL1A1, COL5A2, COL9A2, CRABP2,
CROT, CRYAB, CSRP1, CTSK, CTSZ, CXCL10, CXCL11, CXCL8, CYFIP2, DDB2, DEFA5, DEPTOR, DGKA, DHRS1, DKK3, DLD, DNASE1L1, DNM1L, DUSP14, EDN3, EIF2S3, EPHA2, EPS8L2, ERBB2, ERBB3,
ERBB4, ESYT1, EZR, FADS3, FAS, FDXR, FGFBP1, FHL2, FKBP1B, FSTL1, FXYD3, GALNT3, GBP2, GCNT3, GJA1, GNAS, GPM6A, GPRC5A, GRAMD2B, GRN, GSN, HOXB2, ID1, IFI27, IFI35,
IFI44L, IFI6, IFIT1, IFIT3, IFITM1, IFITM2, IFITM3, IGFBP5, IL1B, IL32, INPP1, IRF7, IRF9, ISG15, ITGB4, JPT1, JUP, KIF5C, KLK10, KRT14, KRT16, KRT6A, KRT6B, LAMA3, LGALS1,
LIMK2, LRP10, LSS, LY6D, LYPD3, MINDY1, MSRB2, MT1E, MTMR11, MUC13, MVP, MX1, MX2, MXRA7, MYCL, MYD88, MYL6B, NMU, NPEPPS, NR3C1, NR4A2, NSG1, NUPR1, NXN, OAS1,
OAS2, OAS3, OPTN, ORAI3, ORMDL2, OSBPL10, P2RY14, PALLD, PBXIP1, PCCB, PCLAF, PCP4, PDZK1IP1, PGGHG, PI3, PLEK2, PLK2, POLD4, PPL, PPP1R3C, PRKAR2B, PRPF4, PTGER4, PTGS2, PYCARD,
RAB11FIP1, REG1A, REG1B, RFX5, RGS2, RHCG, RPS27L, S100A10, S100A14, S100A2, S100A4, SAMD9, SC5D, SCNN1A, SEMA3C, SERPINE2, SERPINF1, SESN1, SGCB, SIRT3, SLC25A4, SLC2A1, SLC38A1, SOX4, SP100,
SP110, SPATA20, SPINK1, SPINK4, SPRR1A, SPRR1B, SPRR2B, SST, ST6GALNAC2, STAT1, SVIL, TAP1, TAX1BP3, TFF1, TFPI2, TGFBI, TGM1, TIGAR, TM7SF2, TM7SF3, TNFRSF10B, TNFSF10, TOB1, TOR1AIP1, TP53I3,
TPD52, TPM1, TRAPPC3, TRIAP1, TRIM22, TRIM29, TRIP6, TSPAN6, TSPYL1, TTC39A, TUBB6, TUFT1, TXNIP, TYMS, UCP2, VAMP8, WSB1, ZBED2, ZMAT3, ZNF185, ZNF91

Down-regulated or lower (244):
PTPRZ1, DDX3Y, DLC1, NTRK2, PSRC1, PDE2A, LTF, CD163, HEY1, PLK1, MMP9, PABPC4, CES1, PCSK5, ENG, ADGRF5, MAP7, ASPN, PHGDH, IGFBP4, CYP1B1, TKT, SLC1A1, GMFG, FASN,
MERTK, NEK2, GGA1, CLEC11A, SRPX, MYBL1, UBE2S, TMEM38B, CBR3, LDB2, KIF15, HS3ST2, LBR, MID1IP1, NUDT11, CD52, CYB5A, MED27, LPAR1, PRDX4, ARRB2, UGT2B4, ICAM2, NANOG, RAD23A,
SLC22A4, AQP9, BOP1, TXNRD1, MRPS2, PACSIN3, COASY, ELF5, RAB20, FCN3, PLPP3, PROM1, LPL, ISOC2, TDO2, CDKN3, SLC25A6, HPCAL1, GRB10, CEP350, UBE2C, ME1, TMEM39B, GSTO1, UBE2V2,
CLU, HOMER2, TIMM9, SQSTM1, HMGB2, MANEA, GUCY1A1, TTK, KDM5D, TRIM28, RAPGEF5, CENPF, BAD, ANO1, IL7R, CDCA4, BGN, INSR, LMO4, GCLM, SKA1, TMEM176B, FBXO11, DUSP22, WWP2,
NLGN4X, DCSTAMP, PDE8B, CTSL, PTX3, CD48, TMEM176A, HSD17B6, AKAP7, ABCG1, EGR2, SCRG1, DDX10, TPRA1, EIF4EBP1, CDKN1B, ANP32B, NPL, MCOLN1, CD36, AKR1C1, HMGA1, SORBS2, PTBP1, RPS4Y1,
SPC25, GGCT, FOXM1, C5AR1, RCAN1, ADK, HMOX1, IGF2BP3, G6PD, CBX3, DCLK1, CTH, BCAP31, SERPINA1, PSMD10, FTH1, FXR1, BLMH, SLC39A8, MTDH, ZNF329, OLFM1, AKR1C2, SAP30, CRISP3,
TCIM, PSAT1, VSIG4, SLCO2B1, PSD3, HMGN5, NQO1, SEC63, CDCA3, CADPS2, ODC1, HMMR, PRG2, PLPP2, ABCC4, DBF4, SSBP2, GRWD1, KIF20A, SLC7A11, HSPA1A, TSKU, APOLD1, SF3A2, ITPR3,
ECPAS, AK4, SLC47A1, SHLD2, CR2, PLCB1, KIF14, TOP2A, SFTPA2, EFNB2, EIF1AY, SFTPC, TMEM123, TMEM158, BAMBI, C1QB, MBP, PBK, USP13, SIVA1, TEX30, EPHX1, CLDN8, GK, RNASE1,
CHST7, PARPBP, PIR, AZGP1, SNAP25, BIRC5, AMD1, RMI1, DEPDC1, HK1, AGTR1, CCNB2, IGHMBP2, SAMSN1, NPY1R, VWF, TDP2, SORBS3, ERG, TNFAIP6, DAXX, CPM, MTHFD2, AUTS2, CDC25B,
ATP1A1, SLC43A1, NQO2, BEX1, PLA2G7, KIF4A, SLC3A2, SFTPD, DDIT4, ZCCHC14, ALG5, FPGS, HSPA13, ADAM9, VCAM1, E2F2, MGLL, RAD23B, DIAPH2
